Organism: Homo sapiens
Source: Harmonizome dataset CMAP Signatures of Differentially Expressed Genes for Small Molecules
Set type: small molecule perturbation
Association: gene-small molecule associations by differential expression of gene following small molecule perturbation
Measurement: gene expression by microarray

Increased expression (98):
ABCC2 AGT ALDOB ANK3 ART1 ATN1 ATP10B ATP6AP2 AZGP1 BANK1 BRF1 CD58 CEACAM5 CFAP410 CFTR CHN2 CNKSR2 CPT1A CR1 CUL7 CXCL8 CXCR4 CYP4F11 DAPK2 DGCR6L
DMRT1 DYNC1LI2 EDNRA ERG28 FSCN1 FZR1 GNAO1 GNAS GRPR HAMP HIVEP3 HTR1D IFI27 IFI6 IFITM1 IGF1R IL11 IL1B IL2 ITGA7 KCNA5 KCNK10 KRT19P2 LENEP LGALS2
LILRB3 LMF1 LMF2 LMX1B MAP2K7 MAP3K12 MAPRE3 MTHFR MYOC NAA80 P2RY1 PLXNB3 PPP2R1B PPP4R4 PRUNE2 RAPSN RASSF4 RGS20 RHOBTB2 RYR2 SCAND2P SCN11A SECTM1 SEMA3B SERHL2
SIGLEC8 SIX3 SLC2A5 SMC1A SPAG8 SPIB STAB2 STATH SULT1E1 TK2 TMT1A TTLL3 TYMS USP22 VPS13B WHRN WIPF1 XAF1 ZFP36L1 ZNF440 ZNF552 ZNF614 ZXDB

Decreased expression (100):
ZBED1, SLC35C1, ACSL4, NME5, MTA2, TSPAN1, ARID3B, MAP3K2, ANKRD36, GABPA, RRAGB, BAGE, MAGI1, RNF122, TUBG2, MGC12488, MRPL2, OGDH, CMKLR2, PARD6A, ACTG2, RNF170, SLC16A2, PRKAB2, OSMR,
UBXN6, RP2, FCF1, FRK, KCNN4, NPM3, TRIM66, BBC3, GLCE, CASP3, CCDC85C, N4BP3, TAF15, USB1, MBTPS2, USP5, RNF146, ZNF74, RAC3, TET3, CD302, ZBTB25, NPIPB3, RAB3A, METTL8,
FER, CRELD1, NT5E, STAG3L4, CHST8, XPNPEP3, RASA2, SMPDL3B, ZNF639, DCAF13, KLHL9, TTBK2, SHROOM2, RFTN1, KANSL1L, KIF13B, FBXO22, ECHDC3, CIDEB, ZNF675, FEM1C, RNF25, PHC1, IL15RA, POLR1HASP,
PDK1, GALNT12, BCL11B, ROM1, ZNF8, FAM184A, VCPIP1, LCP1, PYCR3, TRPM4, CWF19L1, KDM5C, SIRT6, LAMA3, CAPRIN2, ZNF778, XK, USP19, WDR19, PROS1, CHD8, ZNF573, CA5BP1, METTL2B, TOM1

Gene list: glipizide-4991
